Gene list: CRCGN014_HEPG2_24H:M07
Species: Homo sapiens
Database: Harmonizome dataset Carcinogenome Chemical Perturbation Carcinogenicity Signatures
Description: pyrazinamide 39.6 um perturbation at 24 h in HEPG2 (Carcinogenome)
Set type: small molecule perturbation
Association: gene-small molecule perturbation associations by differential expression of gene following small molecule perturbation
Measurement: gene expression by L1000 assay

Increased expression (23):
STIMATE, CHMP6, TAC4, INPP4B, SQOR, NOSIP, PMM2, CXCL2, SATB1, PLSCR1, MAP7, CDPF1, DIPK1A, TSPAN6, RRS1, GARRE1, PRR15L, GFOD1, NUDT9, PLSCR3, IKBKE, BTK, FZD1

Decreased expression (13):
ST6GALNAC2, PCCB, ZNF586, CNDP2, FIS1, ZMIZ1, SPAG4, FGFR4, SCCPDH, CCNB2, SUPV3L1, TLR4, SLC7A5
